CPC019 HCC515 6H-geldanamycin-10.0
Homo sapiens, Enrichr library LINCS L1000 Chem Pert

Set type: genes differentially expressed after treatment with a drug or compound
Resource: https://clue.io/

Up-regulated or higher (106):
- ABL1 (ABL proto-oncogene 1, non-receptor tyrosine kinase)
- ABR (ABR activator of RhoGEF and GTPase)
- ACSF2 (acyl-CoA synthetase family member 2)
- ACTB (actin beta)
- ADAM18 (ADAM metallopeptidase domain 18)
- ADRA1A (adrenoceptor alpha 1A)
- AKAP8L (A-kinase anchoring protein 8 like)
- AKAP9 (A-kinase anchoring protein 9)
- AMZ2 (archaelysin family metallopeptidase 2)
- ANAPC5 (anaphase promoting complex subunit 5)
- APEH (acylaminoacyl-peptide hydrolase)
- API5 (apoptosis inhibitor 5)
- APMAP (adipocyte plasma membrane associated protein)
- ARID4B (AT-rich interaction domain 4B)
- ASIC2 (acid sensing ion channel subunit 2)
- ATG4B (autophagy related 4B cysteine peptidase)
- ATP2B2 (ATPase plasma membrane Ca2+ transporting 2)
- AURKA (aurora kinase A)
- BATF (basic leucine zipper ATF-like transcription factor)
- BNIP3 (BCL2 interacting protein 3)
- BSPRY (B-box and SPRY domain containing)
- C1orf56 (chromosome 1 open reading frame 56)
- C5 (complement C5)
- CASQ2 (calsequestrin 2)
- CBLL1 (Cbl proto-oncogene like 1)
- CCL25 (C-C motif chemokine ligand 25)
- CHAF1B (chromatin assembly factor 1 subunit B)
- CHST5 (carbohydrate sulfotransferase 5)
- CNTN1 (contactin 1)
- CORO1A (coronin 1A)
- CPNE6 (copine 6)
- CPOX (coproporphyrinogen oxidase)
- CRTAP (cartilage associated protein)
- CRYGB (crystallin gamma B)
- CTDP1 (CTD phosphatase 1)
- CTRB2 (chymotrypsinogen B2)
- CZIB (CXXC motif containing zinc binding protein)
- DBNDD1 (dysbindin domain containing 1)
- DDX60 (DExD/H-box helicase 60)
- DICER1 (dicer 1, ribonuclease III)
- DMAC2 (distal membrane arm assembly component 2)
- DSG2 (desmoglein 2)
- DTNA (dystrobrevin alpha)
- EDA (ectodysplasin A)
- EML3 (EMAP like 3)
- ENSA (endosulfine alpha)
- EPAS1 (endothelial PAS domain protein 1)
- EPN2 (epsin 2)
- FNBP1 (formin binding protein 1)
- FRS3 (fibroblast growth factor receptor substrate 3)
- GADD45A (growth arrest and DNA damage inducible alpha)
- GID8 (GID complex subunit 8 homolog)
- GOLGA2 (golgin A2)
- HAB1
- HAVCR1 (hepatitis A virus cellular receptor 1)
- HAX1 (HCLS1 associated protein X-1)
- HBB (hemoglobin subunit beta)
- HESX1 (HESX homeobox 1)
- HLA-DRA (major histocompatibility complex, class II, DR alpha)
- HSD17B11 (hydroxysteroid 17-beta dehydrogenase 11)
- HSP90B1 (heat shock protein 90 beta family member 1)
- HSPH1 (heat shock protein family H (Hsp110) member 1)
- HTR3A (5-hydroxytryptamine receptor 3A)
- IGHM (immunoglobulin heavy constant mu)
- IL16 (interleukin 16)
- JMJD7 (jumonji domain containing 7)
- KRT5 (keratin 5)
- LEPR (leptin receptor)
- LOX (lysyl oxidase)
- MAPKAPK5-AS1 (MAPKAPK5 antisense RNA 1)
- MELK (maternal embryonic leucine zipper kinase)
- MNAT1 (MNAT1 component of CDK activating kinase)
- MVB12B (multivesicular body subunit 12B)
- NPM1 (nucleophosmin 1)
- NREP (neuronal regeneration related protein)
- OLFML2B (olfactomedin like 2B)
- OSER1 (oxidative stress responsive serine rich 1)
- PHGDH (phosphoglycerate dehydrogenase)
- PLSCR2 (phospholipid scramblase 2)
- PLXNA1 (plexin A1)
- PODNL1 (podocan like 1)
- PODXL (podocalyxin like)
- POLR3F (RNA polymerase III subunit F)
- PPFIBP2 (PPFIB scaffold protein 2)
- PPIA (peptidylprolyl isomerase A)
- PRKAG2 (protein kinase AMP-activated non-catalytic subunit gamma 2)
- PTMA (prothymosin alpha)
- RAB11FIP2 (RAB11 family interacting protein 2)
- RFPL2 (ret finger protein like 2)
- RFX1 (regulatory factor X1)
- RHOV (ras homolog family member V)
- RIMS2 (regulating synaptic membrane exocytosis 2)
- RITA1 (RBPJ interacting and tubulin associated 1)
- RPA2 (replication protein A2)
- RPL31 (ribosomal protein L31)
- SLC29A1 (solute carrier family 29 member 1 (Augustine blood group))
- SLC30A10 (solute carrier family 30 member 10)
- SLC38A7 (solute carrier family 38 member 7)
- SNAPC3 (small nuclear RNA activating complex polypeptide 3)
- SOD2 (superoxide dismutase 2)
- SOX11 (SRY-box transcription factor 11)
- SPPL2B (signal peptide peptidase like 2B)
- SQLE (squalene epoxidase)
- TMEM230 (transmembrane protein 230)
- VIPAS39 (VPS33B interacting protein, apical-basolateral polarity regulator, spe-39 homolog)
- ZNF586 (zinc finger protein 586)

Down-regulated or lower (36):
ATP6V0A1 HAT1 BDH2 RAC2 SPAG7 AMDHD2 CEP85 GYG2 ADAT1 FTSJ1 ERG BAX DOCK6 BLCAP NALF2 SBSPON ADGRE5 ITCH APLNR CPNE3 XBP1 ILK OGFOD2 GPR65 DYNLT3
FPGS ATP2B3 ATP2B1 ASCL1 WASHC3 GP2 ADAR EIF1AX CMPK1 CRIPT ANK2
